LJP005 HS578T 24H-CGP-60474-0.37
Homo sapiens, Enrichr library LINCS L1000 Chem Pert

Set type: genes differentially expressed after treatment with a drug or compound
Resource: https://clue.io/

Up-regulated or higher (124):
- ALDH5A1 (aldehyde dehydrogenase 5 family member A1)
- FHL1 (four and a half LIM domains 1)
- CFD (complement factor D)
- FMO2 (flavin containing dimethylaniline monoxygenase 2)
- CYB5A (cytochrome b5 type A)
- TNC (tenascin C)
- TXNIP (thioredoxin interacting protein)
- ISG15 (ISG15 ubiquitin like modifier)
- TPD52 (tumor protein D52)
- BLNK (B cell linker)
- GALNT12 (polypeptide N-acetylgalactosaminyltransferase 12)
- ASPN (asporin)
- PROS1 (protein S)
- MCL1 (MCL1 apoptosis regulator, BCL2 family member)
- NR4A2 (nuclear receptor subfamily 4 group A member 2)
- LYZ (lysozyme)
- MFAP5 (microfibril associated protein 5)
- CD59 (CD59 molecule (CD59 blood group))
- CYFIP2 (cytoplasmic FMR1 interacting protein 2)
- BCL11A (BCL11 transcription factor A)
- CADM1 (cell adhesion molecule 1)
- FOSB (FosB proto-oncogene, AP-1 transcription factor subunit)
- NTS (neurotensin)
- COL11A1 (collagen type XI alpha 1 chain)
- ITM2A (integral membrane protein 2A)
- STMN2 (stathmin 2)
- LTBP1 (latent transforming growth factor beta binding protein 1)
- RBP4 (retinol binding protein 4)
- BAG2 (BAG cochaperone 2)
- VWA5A (von Willebrand factor A domain containing 5A)
- SH3GL3 (SH3 domain containing GRB2 like 3, endophilin A3)
- AMFR (autocrine motility factor receptor)
- CLIC5 (CLIC family member 5)
- TBC1D9 (TBC1 domain family member 9)
- HOXB6 (homeobox B6)
- HSD11B1 (hydroxysteroid 11-beta dehydrogenase 1)
- VTCN1 (V-set domain containing T cell activation inhibitor 1)
- RHOQ (ras homolog family member Q)
- RRAGD (Ras related GTP binding D)
- GPM6A (glycoprotein M6A)
- GPC4 (glypican 4)
- PTPRD (protein tyrosine phosphatase receptor type D)
- STC1 (stanniocalcin 1)
- PLS1 (plastin 1)
- HMGA2 (high mobility group AT-hook 2)
- TSPAN7 (tetraspanin 7)
- FOXC1 (forkhead box C1)
- CHPT1 (choline phosphotransferase 1)
- IL7R (interleukin 7 receptor)
- SLC39A6 (solute carrier family 39 member 6)
- LCN2 (lipocalin 2)
- P2RX5 (purinergic receptor P2X 5)
- MAOA (monoamine oxidase A)
- SCD (stearoyl-CoA desaturase)
- TFAP2B (transcription factor AP-2 beta)
- CST3 (cystatin C)
- CTSV (cathepsin V)
- IER3 (immediate early response 3)
- AP3S1 (adaptor related protein complex 3 subunit sigma 1)
- PTN (pleiotrophin)
- EXPH5 (exophilin 5)
- EGR1 (early growth response 1)
- TTC3 (tetratricopeptide repeat domain 3)
- G0S2 (G0/G1 switch 2)
- FRY (FRY microtubule binding protein)
- ADH1B (alcohol dehydrogenase 1B (class I), beta polypeptide)
- FAM171A1 (family with sequence similarity 171 member A1)
- SFRP4 (secreted frizzled related protein 4)
- PDP1 (pyruvate dehydrogenase phosphatase catalytic subunit 1)
- AQP1 (aquaporin 1 (Colton blood group))
- ACKR1 (atypical chemokine receptor 1 (Duffy blood group))
- COMP (cartilage oligomeric matrix protein)
- FABP4 (fatty acid binding protein 4)
- SORL1 (sortilin related receptor 1)
- DMXL2 (Dmx like 2)
- H1-2 (H1.2 linker histone, cluster member)
- ADIPOQ (adiponectin, C1Q and collagen domain containing)
- HLA-DOB (major histocompatibility complex, class II, DO beta)
- MMP9 (matrix metallopeptidase 9)
- DHRS2 (dehydrogenase/reductase 2)
- SPARCL1 (SPARC like 1)
- PLIN1 (perilipin 1)
- HLA-DQA1 (major histocompatibility complex, class II, DQ alpha 1)
- ADRB2 (adrenoceptor beta 2)
- EFEMP1 (EGF-like fibulin extracellular matrix protein 1)
- GRB14 (growth factor receptor bound protein 14)
- RABGAP1L (RAB GTPase activating protein 1 like)
- PRKAR2B (protein kinase cAMP-dependent type II regulatory subunit beta)
- ERAP2 (endoplasmic reticulum aminopeptidase 2)
- SLC26A2 (solute carrier family 26 member 2)
- ADI1 (acireductone dioxygenase 1)
- QPRT (quinolinate phosphoribosyltransferase)
- CLU (clusterin)
- ATP2B1 (ATPase plasma membrane Ca2+ transporting 1)
- SYBU (syntabulin)
- LGR5 (leucine rich repeat containing G protein-coupled receptor 5)
- HIPK1 (homeodomain interacting protein kinase 1)
- MDFIC (MyoD family inhibitor domain containing)
- FEZ2 (fasciculation and elongation protein zeta 2)
- F2RL1 (F2R like trypsin receptor 1)
- LRRC17 (leucine rich repeat containing 17)
- CXADR (CXADR cell adhesion molecule)
- PALLD (palladin, cytoskeletal associated protein)
- CCN2 (cellular communication network factor 2)
- SCGB2A2 (secretoglobin family 2A member 2)
- CERS6 (ceramide synthase 6)
- ANK3 (ankyrin 3)
- LEF1 (lymphoid enhancer binding factor 1)
- SELENOP (selenoprotein P)
- PTCH1 (patched 1)
- XIST (X inactive specific transcript)
- FOLR1 (folate receptor alpha)
- MFAP3L (microfibril associated protein 3 like)
- CD9 (CD9 molecule)
- GPX3 (glutathione peroxidase 3)
- TPSAB1 (tryptase alpha/beta 1)
- CSRP2 (cysteine and glycine rich protein 2)
- TPSB2 (tryptase beta 2)
- PLBD1 (phospholipase B domain containing 1)
- BTG2 (BTG anti-proliferation factor 2)
- PIK3R1 (phosphoinositide-3-kinase regulatory subunit 1)
- FBLN1 (fibulin 1)
- CD36 (CD36 molecule (CD36 blood group))
- ITPR1 (inositol 1,4,5-trisphosphate receptor type 1)

Down-regulated or lower (103):
HSPA8, COA3, KDM5D, GDI2, SYNCRIP, TFAP2C, SMC4, HMGCS1, INHBB, CTSE, BICC1, HNRNPA1, IGHM, TNFRSF10B, TCN1, CSE1L, HK1, PDGFA, STIP1, CDC25B, IFI16, TRAM2, EIF6, MAFF, TACSTD2,
MACF1, PLCXD1, ADGRG2, TARS1, KIF20A, TLE4, SNRPB, YBX3, H1-0, CTBP2, FGFR2, UBE2C, RIN2, TPX2, PLK1, ARHGEF2, EIF1AY, CDC20, IGLJ3, FGG, DEGS1, PUF60, GRB10, BIN1, SERPINB2,
LASP1, FBL, SCAND1, SDC4, USP22, ASCC3, PLIN2, CCNA2, ABL1, NUP62, NNMT, SLC25A37, APEX1, XBP1, AURKA, SLC25A6, HPGD, INSR, UPP1, IGKV4-1, TYMS, DDX3Y, RAE1, TUBB3, PTX3,
SNRPB2, SLC43A3, PSMD3, CLTA, TUBA4A, WSB1, RPS4Y1, RTCB, TUBB2A, MAPKAPK2, HMOX1, TXNRD1, IRS2, FCGBP, FOSL1, PCNA, KRT6B, BLMH, NXN, KRT7, EEF1D, TXLNA, MRPL15, TRAPPC3, SLC38A2,
CD163, DDIT4, MCM6
